# FBLN2

Organism: Homo sapiens
Source: Harmonizome dataset CM4AI KOLF21J CRISPRi Gene Perturbation Atlas
Set type: gene perturbation
Association: gene-gene perturbation associations by differential expression of gene A following perturbation of gene B
Measurement: gene expression by RNA-seq

fibulin 2. This gene encodes an extracellular matrix protein, which belongs to the fibulin family. This protein binds various extracellular ligands and calcium. It may play a role during organ development, in particular, during the differentiation of heart, skeletal and neuronal structures. Alternatively spliced transcript variants encoding different isoforms have been identified. [provided by RefSeq, Jul 2008] (NCBI Entrez Gene Database, 2199)

Increased expression (252):
ZNF575, SIX2, COX4I2, HRH1, RNF17, INHBC, NYAP2, DNAJC5G, FAM180A, ROBO4, SERPINA11, IGFL2, CADPS, PLVAP, UROC1, MEOX1, MAG, DSG1, CLEC3A, CLDN2, LIPF, LBHD1, RAET1E, USH1G, NTRK1,
OR52A5, SPINK4, NANOS2, AADACL2, FETUB, FNDC7, TUBB8, ARSF, OTUD6A, MNS1, ZNF451, CD68, ROMO1, DAB2IP, PERM1, C8orf48, CD209, CXXC1, FGL1, EPPIN, SLC35G6, MILR1, PKP1, SOX18, UNC13C,
PNMA5, IL5RA, HEPACAM2, TMEM276-ZFTRAF1, BICDL1, GASK1B, MYOCOS, GAREM1, CPLANE1, ALPG, STING1, MTR, PLG, OTOS, RAX2, RTL9, DUSP29, CIMIP7, SPEGNB, THSD8, DEFB109B, H2BK1, C17orf113, ZNF593OS, AKAIN1,
ARMH2, H2BW2, DHFR2, LOC124900192, CD300LF, MGAT4D, F3, SYT15, DYNAP, LRRC71, LRRC70, MFRP, PGA3, RGS21, TACR2, CLDN22, C6orf118, DYNLRB2, VSIG2, SPIC, SPI1, RHCG, KRT80, SPRR2F, CASZ1,
MLN, NEURL3, MYEOV, GRAP, TSPAN1, AWAT1, F2, OR56B1, RSAD2, EDN3, POF1B, BTNL9, CPSF4L, GCOM1, GML, KCNF1, TRIM55, TBXA2R, GAL3ST2, FBXO39, OR7G2, CHRM4, TMIGD3, MAPK11, PDCD1,
ZMYND10, GPR50, KCNC2, KRT17, CASS4, ERMN, C22orf42, EVPLL, AGAP2, SIGLEC15, SYNGR4, PRSS38, PGR, NCR3, CD28, KCNA5, SFTA2, GOLGA8J, EPHA8, CTXN2, ZC3H11D, VWA3A, ISLR, SEC14L3, TEKT1,
KISS1, RGCC, KLK11, EPGN, KLK2, FSHR, LY6G6C, HRG, SLX1A, LOC105378220, ANGPTL6, MMP12, RPEL1, SPACA5, NMUR2, CEACAM20, FAM9B, OSBPL10, NRGN, IL23R, IRX5, SMCO3, MMRN1, TAS2R10, CCDC166,
IL10RA, CYP4B1, APOL6, S100A1, CX3CR1, GNG13, CIB3, S100A5, MYO15B, HS6ST2, ANKRD33, PAX7, MAP1LC3B, TMCC3, UGT8, AMACR, BMP5, GDPGP1, NMB, GNL2, GALM, SRSF3, GOLGA6B, ZNF233, MISO1,
SEMA7A, CYRIA, GMPS, FBXO5, FAM161A, LYRM4, TUBA3D, DHH, SLC8B1, NUBP2, VPS35, RHPN1, SLC34A2, DUS2, FAM133B, AHCYL2, WSCD2, LOC122539214, PRKAR1A, KLF12, GMEB2, TP73, DUSP22, CNGA4, YOD1,
XKRX, IER3IP1, MYCT1, PIK3C3, PEX5L, MON1A, ALDH18A1, LSS, XPNPEP1, IQGAP1, GLB1L3, PRKCH, BFSP1, EEF1AKMT3, SDC4, KMT2C, BCL7A, MGA, RAD17, ETFRF1, ZMAT3, RPE, KCNQ3, AKR1D1, AHSP,
ANKH, PPP2R3A

Decreased expression (104):
H4C12, MGAM2, DEGS2, CLEC19A, CSTL1, TFPI2, ABCG5, GLRA3, RPS6KA5, KCNE2, TTLL9, ANKRD11, NR4A3, PRSS21, BMF, BTAF1, CFAP206, CBLIF, PYCR3, H2AX, MYG1, TBC1D30, NDP, ALKBH6, ADGRB1,
TLR7, TLE6, PTPRQ, CPED1, VIPR2, SCGB1A1, RGS11, KRT222, NPFFR1, NIPAL4, MAB21L1, CYS1, ZDHHC20, THBD, FBXL22, HK3, FRYL, RBBP8NL, HSPB9, PRSS51, ZNF471, UFM1, ZNF454, DUSP2, EPN3,
NADK, NUP205, TMEM171, PRPH2, OLFM2, DCTN5, MYLK4, SERPINE1, XKR7, TNFRSF10D, SASS6, IFI35, POLR1F, NPIPA6, SMIM24, SYNPO2L, NCBP3, KLHDC9, LY6G5B, MTURN, TNFRSF18, C1orf202, DPYSL5, INPP5K, RAB19,
CCDC8, TMEM82, KLK7, CCNE1, CFAP54, PARP10, CENPU, COG7, RXYLT1, LRRC75A, FBXO16, ZNG1B, EEF1B2, ANKRD40, CAMKV, SLC25A3, CBS, RPUSD2, SPATA16, ZNF44, TRIM39, DNAJB2, MEGF11, TBX19, GAL3ST1,
CCDC3, SLC4A11, TIMM23, LOC124902694
